LJP006 PC3 24H-PI-103-10
Homo sapiens, Enrichr library LINCS L1000 Chem Pert

Set type: genes differentially expressed after treatment with a drug or compound
Resource: https://clue.io/

Up-regulated or higher (154):
LCN2, PERP, NEAT1, NEDD9, EIF4B, ABCG1, IRS2, LXN, CRIM1, MARCKS, IGFBP7, PRSS23, KRT23, NEU1, TM4SF4, P4HTM, PILRB, RTN2, H2AC25, NET1, TNS3, MAFF, RSRP1, FOXO4, TIMP1,
H2AC6, RPL31, BASP1, MET, KRT7, DUSP4, CTSA, TNFRSF21, CDKN1B, FXR1, S100P, PLEKHA5, ASMTL, ANKRA2, GSN, CCNG2, SPRY1, IER5, ACTA2, AGR2, SNHG32, CALCOCO1, CLDN10, VGLL1, LGR4,
ALDH3B1, BHLHE41, H2BC5, EPAS1, CRISP3, CCNL2, IDS, TFAP2A, LGALS3, CAV2, PROM1, LDLR, INPP4B, TBC1D8, NOP53, GPRC5B, MTUS1, OSBPL3, H2BC21, PDGFD, HLA-E, VPS41, DACH1, MMP7, SERPINB1,
KLHL24, ATP9A, GABARAPL1, SAT1, TACSTD2, PPL, LY75, ADGRF5, HDAC6, PTPRO, TSPAN31, FEZ2, GPX3, DEPP1, IFITM1, VNN1, VCL, AMIGO2, LETMD1, FOLR1, HBP1, LPAR6, CCN2, JUP, EMP1,
SULT1A1, CTSH, IGF1R, PGGHG, ADAM28, ANXA1, LEPR, TFPI, LMBRD1, MLPH, CEACAM6, DSP, SSBP2, SERINC3, RND3, CP, CLIC5, POLR1D, ST6GALNAC2, EPCAM, ALDH6A1, SQSTM1, LGALS8, VAV3, ANXA4,
CCNG1, SLC1A1, KYNU, EGFR, SLC25A6, N4BP2L2, SORBS2, SCGB1D2, IGBP1, CD55, RBM47, ARID5B, KRT18, TPP1, MEIS1, ELF3, MAF, HPGD, MYO6, NR3C1, LEPROT, CCNI, HSD17B11, DAB2, NT5E,
CCND2, ORAI3, PNRC1, PLAAT3

Down-regulated or lower (109):
- DBF4 (DBF4-CDC7 kinase regulatory subunit)
- CCNE2 (cyclin E2)
- FEN1 (flap structure-specific endonuclease 1)
- RRM2 (ribonucleotide reductase regulatory subunit M2)
- SCARB1 (scavenger receptor class B member 1)
- MCM10 (minichromosome maintenance 10 replication initiation factor)
- PKIA (cAMP-dependent protein kinase inhibitor alpha)
- WNT5A (Wnt family member 5A)
- CALML3 (calmodulin like 3)
- POLA2 (DNA polymerase alpha 2, accessory subunit)
- CDC6 (cell division cycle 6)
- BNIP3 (BCL2 interacting protein 3)
- HSPA14 (heat shock protein family A (Hsp70) member 14)
- TNC (tenascin C)
- NOLC1 (nucleolar and coiled-body phosphoprotein 1)
- THAP11 (THAP domain containing 11)
- SLC43A3 (solute carrier family 43 member 3)
- DONSON (DNA replication fork stabilization factor DONSON)
- TYMS (thymidylate synthetase)
- PBK (PDZ binding kinase)
- VRK1 (VRK serine/threonine kinase 1)
- MAPKAPK3 (MAPK activated protein kinase 3)
- CDC25A (cell division cycle 25A)
- GINS1 (GINS complex subunit 1)
- PRKCA (protein kinase C alpha)
- CDC7 (cell division cycle 7)
- STRA13
- EZH2 (enhancer of zeste 2 polycomb repressive complex 2 subunit)
- MLLT11 (MLLT11 transcription factor 7 cofactor)
- S100A9 (S100 calcium binding protein A9)
- RAD51 (RAD51 recombinase)
- MYBL2 (MYB proto-oncogene like 2)
- CDK2 (cyclin dependent kinase 2)
- HNRNPAB (heterogeneous nuclear ribonucleoprotein A/B)
- DTL (denticleless E3 ubiquitin protein ligase adapter)
- USP7 (ubiquitin specific peptidase 7)
- GINS3 (GINS complex subunit 3)
- ASF1B (anti-silencing function 1B histone chaperone)
- TIPIN (TIMELESS interacting protein)
- UNG (uracil DNA glycosylase)
- TMPO (thymopoietin)
- MCM6 (minichromosome maintenance complex component 6)
- MCM3 (minichromosome maintenance complex component 3)
- TK1 (thymidine kinase 1)
- RIOX2 (ribosomal oxygenase 2)
- MELK (maternal embryonic leucine zipper kinase)
- MRTO4 (MRT4 homolog, ribosome maturation factor)
- CA12 (carbonic anhydrase 12)
- FGFR4 (fibroblast growth factor receptor 4)
- CSTA (cystatin A)
- AK4 (adenylate kinase 4)
- NXT1 (nuclear transport factor 2 like export factor 1)
- CHEK1 (checkpoint kinase 1)
- FANCI (FA complementation group I)
- LMNB2 (lamin B2)
- ODC1 (ornithine decarboxylase 1)
- TRIB3 (tribbles pseudokinase 3)
- PPIF (peptidylprolyl isomerase F)
- FABP5 (fatty acid binding protein 5)
- TUBG1 (tubulin gamma 1)
- DSCC1 (DNA replication and sister chromatid cohesion 1)
- DDIT4 (DNA damage inducible transcript 4)
- SNRNP25 (small nuclear ribonucleoprotein U11/U12 subunit 25)
- CKAP4 (cytoskeleton associated protein 4)
- OIP5 (Opa interacting protein 5)
- SMC2 (structural maintenance of chromosomes 2)
- RFC3 (replication factor C subunit 3)
- PREB (prolactin regulatory element binding)
- DNMT1 (DNA methyltransferase 1)
- LTF (lactotransferrin)
- SESN1 (sestrin 1)
- POLR3K (RNA polymerase III subunit K)
- SDC1 (syndecan 1)
- GBP1 (guanylate binding protein 1)
- RFC2 (replication factor C subunit 2)
- CENPU (centromere protein U)
- IFRD2 (interferon related developmental regulator 2)
- PLOD2 (procollagen-lysine,2-oxoglutarate 5-dioxygenase 2)
- BRCA1 (BRCA1 DNA repair associated)
- LMNB1 (lamin B1)
- TMEM158 (transmembrane protein 158)
- TRIP13 (thyroid hormone receptor interactor 13)
- SRM (spermidine synthase)
- POLE2 (DNA polymerase epsilon 2, accessory subunit)
- IL13RA2 (interleukin 13 receptor subunit alpha 2)
- TIMELESS (timeless circadian regulator)
- SKP2 (S-phase kinase associated protein 2)
- EXO1 (exonuclease 1)
- IGFBP3 (insulin like growth factor binding protein 3)
- RFC4 (replication factor C subunit 4)
- SLN (sarcolipin)
- ZWINT (ZW10 interacting kinetochore protein)
- SACS (sacsin molecular chaperone)
- JCHAIN (joining chain of multimeric IgA and IgM)
- CCNA2 (cyclin A2)
- GINS2 (GINS complex subunit 2)
- HK2 (hexokinase 2)
- SPC25 (SPC25 component of NDC80 kinetochore complex)
- TFDP1 (transcription factor Dp-1)
- MCM4 (minichromosome maintenance complex component 4)
- RANBP1 (RAN binding protein 1)
- MCM5 (minichromosome maintenance complex component 5)
- AK1 (adenylate kinase 1)
- AURKB (aurora kinase B)
- MAD2L1 (mitotic arrest deficient 2 like 1)
- UCHL5 (ubiquitin C-terminal hydrolase L5)
- MCM2 (minichromosome maintenance complex component 2)
- ATAD2 (ATPase family AAA domain containing 2)
- TCL1A (TCL1 family AKT coactivator A)
